Organism: Homo sapiens
Source: BioGRID ORCS
Library: GECKO v2 (CRISPRn, knockout, Cas9)
Format: Pool, negative selection
Genes scored: 17627
Analysis: CERES
Hit criterion: Score.2 (FDR) < 0.05
Study: Aguirre AJ (2016), PMID 27260156

Hits (1722):
BUD31, NOP16, ISY1, RPS19, POLR2D, UBE2I, CCNA2, RPL13A, MYC, PRPF19, ATP6V0C, RMP64, LONP1, BRF1, RPL32, RBM39, FBL, POLR2C, POLR3A, AFG2A, SF3B1, CCT4, PSMB5, AFM, PRPF38B,
NUTF2, KPNB1, IMP4, GAPDH, HNRNPU, CTDP1, SMU1, RPL3, SPATA31A7, RFC5, ALDOA, SF3B4, DARS1, SFPQ, CPSF2, SPC24, PSMB4, EIF2B2, RPS11, SNRPD1, RPLP0, AK6, GPX4, PCNA, EIF6,
CTAGE8, PLK1, TCP1, PES1, CLEC18C, CHMP2A, DTYMK, HARS1, RPS28, RPL34, PPP4C, DDX41, CDC23, UBL5, EIF3I, DHDDS, CHEK1, RPL9, TAF1B, SNRPF, WDR43, NUP93, MAD2L1, TNFRSF13C, HINFP,
GBGT1, RPL18, PMPCA, LSM11, ZFP82, TRAPPC8, RPF2, NFS1, NOP58, HEATR1, DHX15, NELFB, RAN, WDR33, POLR3H, TICRR, LSM2, RPS13, CCT8, ATP6V1B2, RPS5, DHX9, RAD9A, RPL36, EIF3D,
POLE2, RPL6, SF1, CIAO2B, KNL1, GOLGA8N, RPL37A, ECD, CDC16, SART3, ABT1, PSMA6, DNM2, NLE1, SBNO1, NCAPG, GEMIN5, POLR2E, RPL23, NOP2, SNRPA1, DBR1, MRPS21, POLR2L, RPL37,
MED30, CCT2, VCP, LIN37, RPL38, RPL24, CDC20, LSM7, POLR1E, VPS28, GTF3C1, PABPC1, ERH, RPS15A, WDR82, PTPMT1, CRCP, ANAPC4, SMC2, RNPS1, RPS24, XAB2, NAA30, DUT, HSPA8,
SMC4, PRIM1, RPS20, PSMA5, POLR1H, ECT2, PSMD12, RNMT, E4F1, GNB1L, CDC45, PDCD2, TP53RK, GMPPB, PSMB7, IPO13, RMP24, NPAT, PSMB1, TPX2, SF3B5, WDR74, NRF1, MDM2, INTS8,
AGAP6, METTL1, RPS18, PSMB3, COPB2, EIF2B4, MED8, ORC6, HAUS3, TAF8, RPL12, CPSF3, RPP38, PRPF8, RRM2, SRSF7, RACK1, EXOSC10, TOMM22, TRAPPC1, TRMT112, UFD1, NFYC, NOL6, ERCC3,
YARS1, WDR59, SNRPC, IARS1, U2AF2, RPL13, PDRG1, SEH1L, PTPN23, PABPN1, PSMD8, EIF2S1, RFC3, TBC1D3F, ASH2L, DDX21, PHB2, GTPBP4, USPL1, TRMT5, RPP14, EIF2B5, NCBP1, NOP56, SEC61A1,
NDOR1, PHAX, DDX27, RIOK1, CDC7, PA2G4, LARS2, RAE1, RBX1, SNU13, KANSL2, KIF23, SMC6, DROSHA, PAK1IP1, RSL24D1, MED21, FARSA, MRPL18, GINS1, PTMA, RPL4, RBM25, DHX8, RPL11,
BIRC5, SKP1, SRSF2, ISG20L2, CSTF1, NSMCE3, WDR12, ARFRP1, COPA, UTP20, PSMD7, SNRNP25, GRPEL1, RRP9, DDX49, NDUFS5, SNUPN, WDR70, RPL31, UPF1, WDR3, RPS10, RRP36, HMGCS1, NAA25,
AGAP5, RBBP6, RANGAP1, TXNL4A, ATP5PB, TMA16, SNW1, RPA1, NUP85, SRSF1, PPIL1, NOB1, PSMD14, VPS25, MARS2, BCAS2, RBM14, RPA3, NUS1, MED17, UBA5, TUBGCP4, PPAN, TSR1, RPL30,
AURKA, RUVBL1, RPL27A, TUBG1, PCF11, POLR3E, PFDN2, RSL1D1, SRP54, TUT1, IARS2, EFL1, CENPL, GTF3C4, PPP1R10, NCAPG2, ALG2, ST20-MTHFS, NIPBL, COPE, UQCRQ, UBE2N, DDX10, MTOR, GLE1,
RPL29, UNC50, PSMC4, HNRNPL, NOM1, CHMP7, WDHD1, RPS16, RBBP4, SNRNP27, SPC25, EXOC8, CTU1, POLR3B, NAE1, ELP6, SPDL1, MRPL39, MIOS, HAUS1, ATP5F1A, HYOU1, RPL15, TONSL, INTS13,
VPS72, ATP2A2, NOP10, MAX, POLR3K, ANAPC2, TUBB, DAD1, NMD3, NUF2, PSMD1, QARS1, HAUS4, POLD3, HUS1, URB1, TSEN54, BARD1, PPWD1, POLR1C, CWC22, SNRPD3, NSMCE1, BRD4, PSTK,
ARMC7, RPL27, SSU72, WDR1, CENPW, ORC1, TBL3, PCID2, POLD2, TMX2, SYMPK, DHX33, AP2S1, SRSF6, TINF2, ACTR6, HTRA2, SNRNP35, MCM6, UQCRC1, NOL8, DONSON, MAD2L2, RRAGA, CEP97,
KAT8, YY1, ATP6V0D1, PGAM1, SUDS3, HSPA5, SRRT, INCENP, PEDS1, RPL7, NIFK, PRPF6, GINS3, POLR1B, FPGS, COPS4, LSM8, DDX20, TEFM, POLR2K, SRSF3, PCDHGA4, MRPL57, EIF3A, CHMP6,
POLR1F, RPL8, GNL3, KIF11, CDIPT, NXF1, NDUFB10, HNRNPK, ARIH1, RPS21, NAA50, RPS29, ANAPC5, SARS1, TOP2A, ATP5ME, BDP1, PSMA3, ZBTB17, RABGGTB, CTCF, MCM5, IL1B, XRN1, RCC1,
DIMT1, WDR75, YARS2, NUCLEOLIN, HNRNPH1, RAD21, MCM7, CAPZB, HYPK, PRPF4, RFC4, CCDC59, RPS14, EXOSC2, IMP3, POLR2I, TUBGCP3, CDCA8, BUB3, PSMA7, GAR1, CIAO1, SKA1, CEBPZ, UBE2M,
POLD1, EXOC7, RPS3, NDC80, USP7, EEF2, NOP14, RPL35A, BCL2, MRPL36, CHAF1B, RPS26, PRMT1, RPS8, GFM1, UTP18, EIF3B, THAP11, SLC7A6OS, FARSB, RPL7A, COG4, GNL2, SRSF11, RPL19,
EEFSEC, SRP9, GTF2A2, METTL14, ELOA3BP, MCM3AP, EIF5, PPP1CB, HNRNPC, TRAPPC3, CEP192, POP7, WDR55, SS18L2, DMAP1, PRPF31, TRIP13, NUP54, INTS6, RUVBL2, SUPT6H, XRCC6, MFAP1, PCBP2, MED19,
YKT6, EXOSC8, OSGEP, U2AF1, H3-3B, EWSR1, UBA2, DHPS, BUB1B, MIS12, AASDHPPT, SNRPG, RPLP2, NIP7, POTEG, DDX56, PSMC3, RAB10, COQ2, SHQ1, PRPF38A, GPN3, DDX46, CMPK1, ENO1,
EBNA1BP2, REV3L, MRPS24, TSG101, AHCY, MEPCE, SNRNP40, NAA20, YJU2B, CSTF3, UTP3, INTS15, RPL18A, UTP4, PSMC2, TBP, EEF1B2, TRIAP1, ARL2, INTS9, UBA52, EIF4E, POP5, PSMB2, EP400,
PRELID3B, SOHLH2, BORA, SUPV3L1, LARS1, MCM2, ELOF1, RPP21, GABPA, RAD51, EIF1, DHX38, TBCC, CDK1, FNTB, RPS23, COA7, PELO, OGA, SNAPC2, MSTO1, SNRNP70, RPL35, HID1, MRPL21,
CDC123, PFDN6, H2AZ1, RPA2, RTCB, SMC3, DARS2, POLR2B, LETM1, MRPL53, SDAD1, MRPS23, TRAIP, DDB1, DDX24, COMMD3, CARS2, CHORDC1, NEDD8, SMNDC1, INTS2, PRPF3, CDIN1, MRPS6, SMC5,
ATP6V1H, DAP3, DIS3, EXOSC1, VMA12, ATP1B3, HJURP, SEM1, TIMM23, DYNC1H1, PDCD11, LSM4, GUK1, LTO1, CSNK1A1, METTL16, LTV1, GOSR2, RBBP5, CKAP5, UTP25, RTF1, TUBE1, RBM17, CWC25,
THAP1, GTF2H3, EIF2B3, TIMM29, MED7, CUL2, BCLAF1, CTNNBL1, CDK4, WDR18, RPAP2, CEP85, TUBA1B, RPF1, RPAIN, RPL26, POLR2H, CENPM, SEC61B, ZNF830, CCND1, ZCCHC9, EXOSC6, WDR83, HSCB,
SRRM2, BMS1, ICE1, MRPL23, GET3, SPOUT1, TTF1, MAT2A, RIF1, PSMG4, XPO5, DBF4, PPM1D, SYS1, TCOF1, DNLZ, PSMA4, UBA3, DDX59, SDHC, MRPL10, NDUFA13, RPN2, VPS4A, TRIR,
PWP2, TARDBP, YBX1, CDT1, NUP153, GTF2B, MED9, CITED2, PMPCB, DHFR, XRCC2, KANSL1, ELP1, NVL, SF3A3, WARS2, NEDD1, FEN1, PNO1, BRAT1, CENATAC, KARS1, SREK1, ELP5, PPRC1,
SNRPB, SPCS3, DDX52, MED31, CHMP4B, VARS1, COA5, RBM8A, RPL7L1, EIF4A3, CENPE, THOC3, MTRNR2L3, NPLOC4, VRK1, TOP1MT, GPS1, CLPB, MCM4, EED, COG3, MRPL44, ROMO1, UBE2D3, NFYB,
TPI1, POLE, PHB1, HMGA1, SUPT16H, NDUFAF3, RRM1, GFER, PHF12, DCTN5, EIF2B1, WASF2, MED11, MRPS16, PSMC5, NUP160, LAMTOR3, TADA3, CDK2, ZSWIM8, PTPA, IK, PUF60, BANF1, SCD,
ELP2, CCSER1, KRR1, SMARCB1, EXOSC5, CDK9, SSRP1, ISCA2, SRSF10, RARS2, NCAPH, EIF2S2, GINS4, BRI3, MRPS30, CDAN1, ARCN1, ZMAT5, DPAGT1, REX1BD, MRPS31, PPIL2, NUP35, TSEN34, SASS6,
TRIM28, PPP2CA, NUDT21, RRP15, RTF2, AIRIM, PKM, EXOSC7, MRPL42, MRPL17, RPS27, CDC27, MTRNR2L1, CRNKL1, THOC1, TEDC1, NGDN, COPB1, ZNF665, GARS1, RPS12, CFAP20, PRPF39, PRP4K, USP5,
NOC4L, COASY, TMA7, PRPF40A, POLR2F, SOD1, PSMD2, ETF1, DDX47, ATP5F1B, CDC5L, USP14, OSBP, VHL, NPIPA5, TNPO3, ELOB, MRPS18A, ELP3, TICAM2, PPP4R2, MRPL34, NUTM2A, MRPS18C, SETD1A,
MED26, MRPS25, CENPN, RPLP1, CCRL2, CCT5, PKMYT1, HSPE1-MOB4, GTF3C3, RPS7, COG1, SMG7, HSPE1, WDR24, KTI12, TOMM20, UROD, TAF5, RBM42, RPUSD4, DIDO1, PIK3R2, ATP5MF-PTCD1, MDN1, MRPL38,
DNAJA3, COX4I1, MYBBP1A, COX5A, RTEL1, H4C15, MARCHF3, NDUFS8, CCNH, ELAVL1, VPS51, HAUS8, ZNF84, DDX42, FLCN, NDUFAF7, DNAJB12, POLR2J, PPP1R15B, RNGTT, SF3B6, PSMC6, LRR1, TSEN2, AAMP,
NCAPD3, ASF1B, GRWD1, NDUFS2, MAK16, USP39, COPS6, ANAPC10, MRPS14, NUMA1, TUBGCP5, NAA38, PPM1G, WDR46, SOD2, EIF4G1, IDI1, TWNK, CARD14, RPS25, DTL, KIRREL2, MZT1, NOL9, EAPP,
GPATCH4, PPP1R12A, GPN2, PIM3, H2AC12, WDR77, CABIN1, MRPS11, SRP19, PSMD4, RPL23A, MED20, THAP12, RRP1, EEF1G, ARPC4, MASTL, TAF12, NDUFAF1, P2RX7, NAA15, PAPOLA, NARS2, AP2M1, NUP155,
CSE1L, NUP62, WEE1, VPS33A, SACM1L, POLR2A, NPM1, NELFCD, STIL, SEC61G, TAMM41, DCTN3, AURKB, STX18, FDPS, UPK1A, HSPA9, CMTR1, COG2, H2AC13, TEN1, FOXD4L4, SAMD4B, PFDN5, ANKRD52,
TAF5L, ZFR, PSMA1, METTL2B, NDUFV1, MTG2, SAP18, RPS6, SON, PCDHA1, FURIN, SP2, FXN, GEMIN6, MRPL54, SNIP1, TEDC2, CDC73, SRSF4, ZNF705G, LRRC2, H2AC20, TTC27, CAP1, DHX16,
ELL, UTP15, LAMTOR5, LRP5, CCDC12, VPS13D, SAP130, MRPL40, COX6C, ACTR2, ATP6V0B, PSMD3, NDUFAB1, YEATS4, MTIF2, CENPH, PTAR1, SNRNP200, SART1, HECTD3, FASN, POLRMT, UFM1, CUL1, DNM1L,
TMED2, DPH3, MRPL47, POLR2G, SFSWAP, KIF18A, WASHC2C, DHX36, C11orf58, TUBGCP6, VPS54, MDC1, DCPS, NPY4R, SKA3, SDE2, CWF19L2, COPS3, H4C11, NELFA, SEMA6B, DYNC1I2, DIRAS3, PDCD2L, TARS2,
SLC7A5, ATP1A1, KMT5B, SAP30BP, POLR2J3, MED10, ZNF34, BRF2, IGSF3, TRAPPC4, CALHM2, RACGAP1, TFAM, KRTAP9-2, ERCC2, ANAPC11, SNRNP48, CCNK, DLX3, TRNT1, PPAT, NSA2, MRPS12, FUS, TIMMDC1,
ACO2, USP17L5, CDS2, SGF29, GGPS1, PREB, TBCA, CA5A, RNF4, NDUFB4, TSR3, CARS1, SCO2, TIMM10, IDH3A, MCM3, FOXRED1, POLR1D, ALG11, KCNS2, ABCE1, TANGO6, XRCC5, GTF3C5, CDK12,
LRPPRC, CEP55, COQ4, NOL12, SRP72, DYRK1A, BET1, DHX35, FBXO5, CDC37, SF3B2, COX15, CDX2, MRPL12, TRIM74, NAF1, SMARCA5, RNF19A, SMIM5, SF3A2, SMPD3, KDM8, NSMCE2, NCBP2, TRAPPC11,
GNAT1, DDX55, SRCAP, KLK12, GSPT1, SDHD, MRPS10, RAB43, ESPL1, SLC39A7, SNRPD2, AMIGO1, PGS1, MIS18A, TMEM258, PIGW, SH2B1, KIN, ADSL, ATP13A1, NDUFA2, FBP1, SRPRA, MAGOH, FCF1,
OR13J1, RTKN2, MED4, ANKLE2, LIAS, PRC1, MRPS28, ZPR1, PLEKHG2, BANP, SEPHS2, GADD45GIP1, ATG9A, NDUFB9, POLE4, EXOSC3, GTF2H2C, MED6, CERS1, GAK, MRPS18B, FAM86B2, RPS15, SMARCD1, THG1L,
SCYL1, HEATR3, LAMTOR2, TPT1, NDUFAF5, TCF24, TXN, WDR7, MIB2, TUBB4B, NOP9, TCEA2, PNKP, RPL14, PPIE, PROX1, COPS2, ACSL3, FIP1L1, TEX10, VMP1, MTG1, NUP43, THOC7, PLA2G1B,
NAPA, SUMO2, EIF3K, ATR, TFRC, VMA22, SF3B3, SSTR2, KAT5, CENPK, RPTOR, ZNF574, PGD, PPIL4, IGFBPL1, ADPRS, CPSF4, RIOK2, NOL10, ZNF558, ATXN7L3, PSPC1, RNF144B, VPS29, MARCHF5,
SCARF2, KLF17, THOC5, CS, BID, ACTR10, PAXIP1, SRFBP1, PPP2R1A, RPN1, DNAJB13, STX4, WDR25, NSF, CNPY2, GJB2, COA3, AARS1, SRRM1, TSLIG2, TRA2B, MRPL16, SLC3A2, RFC1, SMG6,
WDR4, TTI2, DDX39B, UNC119, TRNAU1AP, FASTKD5, KMT2A, EIF5B, BYSL, DSN1, ATP5MGL, RPS9, CNOT3, USB1, CALM3, ARMH3, MRPL3, DDX6, ORC5, RBM18, COX17, FDX2, FARS2, ARPC3, ZNG1E,
DPP3, SPRR2B, CLP1, CFAP298, SENP6, MED15, TMEM106A, SPRTN, METTL5, NRDE2, SYNPO2L, TRAPPC5, EPRS1, EPS8L2, NDUFA5, H2AC7, RBM14-RBM4, CFL1, NUP133, MYF6, RIOK3, RPL36AL, EIF5A, DHODH, HOXC9,
SMN2, RAB1B, POLR3C, LENG1, AGO1, MPV17L2, TTK, NSUN4, TKT, KCNA10, DGCR8, CLCNKA, MED29, EXOC4, OGDH, ZNHIT2, MYCBPAP, FKBPL, RTRAF, TSLIG3B, ACTL6A, DYNLRB1, INO80E, HDAC3, SLC25A3,
HS6ST1, ADAT3, STN1, RFC2, HMGB1, CYBC1, UBE2C, ATP5PO, TAF1C, CTDSP1, ZNF396, MRPL4, SLC25A26, NARS1, KANSL3, FSAF1, CINP, GMEB2, NSMCE4A, GLMP, SARS2, PCBP1, B3GAT3, FNBP4, CIAO3,
DET1, UQCRFS1, DDX19A, N4BP2, ERAL1, POLE3, OR4F16, NDUFB8, PRPH2, LINC03124, TELO2, CPSF6, BSG, EMC6, ANKRD42, RPAP3, TMIGD2, ARGLU1, CHERP, GPR61, KPTN, GGT1, PISD, ATP6V1A, LACTB2,
SLC25A19, MRPL46, FOXC1, COPG1, CYP4F2, SPATS1, YIPF5, LPO, GDF6, CHCHD1, PCSK7, DNAJC8, CCT6A, APRT, DDOST, MRPL41, ZBTB35, LCE1A, SLC39A10, FDX1, MRPL9, MRPL45, CHCHD10, MRPS22, RANBP1,
CHP1, SNF8, CACNG1, STT3B, UBE2K, NAPG, ARID1A, NUDT17, ARSA, NOC2L, TIPIN, MRPL33, PNPT1, SDCBP2, ESS2, TOMM40, SIN3A, MTFMT, OXCT2, PSMB6, MSL2, CLPS, YWHAE, GTF3C2, TRAPPC12,
METTL17, MAU2, NOL11, MRPL28, FAM229A, PRR5-ARHGAP8, PLEKHJ1, HAUS5, H3C13, PNN, SARNP, FBP2, OR4F4, RPL28, ATL2, DNAAF10, PROCA1, MAP3K11, FTSJ3, USH1G, COQ6, ZNF407, LIN52, CTU2, NUP107,
YIPF4, MAP2K3, SSB, TARS1, MFN2, ZNF335, ELP4, DDI2, CEP295, TAF10, AFG3L2, MED22, TRAPPC10, TRMT6, STRAP, NDUFB6, ERLIN1, PPP1R8, NMT1, PTPRM, DLD, PSMD6, GMPS, EIF4A1, PHF5A,
PITRM1, KRTAP5-11, MRGBP, AATF, GOLGA2, KIF14, CAPN2, HOXA11, UBB, TCFL5, PPP2R3C, NUBPL, TOR2A, CSNK2B, PCDHA8, PRAMEF14, TMEM79, ACTR3, UBR4, C17orf58, PHPT1, CIT, GATAD2A, SUV39H2, ARID5B,
GGTLC1, GEMIN2, GET4, SP1, MRPL48, OIP5, NUDT16L1, OR2Z1, RUMY1, SNAPC3, NHP2, SRM, SIPA1, MMP24, BAP1, ECSIT, DCTN2, ATP13A2, HSP90B1, LGALS9B, ZNHIT6, ERBB3, RPS2, BRCA1, SYTL1,
ERBB4, PWP1, LSM3, PNPO, EXOC3, CEP152, MYO1E, GFPT1, NCBP3, EPX, GBF1, ENGASE, YPEL5, POLD4, MTO1, NDUFA6, RPL5, TAMALIN, TBX21, PYROXD1, CASR, CA11, DCTN4, ANAPC15, SLC9A3,
WSB1, HOXD13, ZGPAT, NUP88, RPS17, PSMC1, STARD4, HAPSTR1, CACTIN, HTRA3, SMARCD2, TOE1, BAG3, NOP53, TNR, EIF3G, NRG2, MTERF4, KIF2C, MINDY1, ERGIC3, ZNF721, KRT17, RNASEK, SNAPC4,
MRPL1, SLU7, MTRR, STX5, SEC24C, GTF3C6, NUFIP1, PPARA, PEX16, DUOXA2, VPS53, FOXM1, PIK3C3, YRDC, CUEDC1, PTTG1, B3GALT6, DESI1, DPH6, HOXB6, CEP120, TMEM242, USP18, FZD8, KIF20A,
METTL3, COG5, CLPSL2, PTBP2, STPG3, ATP5PD, RIC1, RPL17, DAXX, LENG8, EIF3F, MRPS34, FBXO2, LIG1, DDX51, QRICH1, E2F3, POT1, SDHAF2, CSPP1, SLC22A17, WARS1, NEMF, EFNA3, GTPBP8,
TRAM2, URGCP, NCOA2, NASP, CHMP1A, TIMM13, PDCL3, EFTUD2, ZBED6, KAT7, TAF3, RPSA, GINS2, MOCS3, TRUB2, YME1L1, PSMA2, GGT5, NRBP1, FBN3, EIF3M, RXFP4, RNF216, PMM2, GRAP,
ZFP36, CDC25A, NR1H3, MRPS2, PAQR7, C14orf119, SEC13, OR11H4, CCDC169, TTI1, ELOC, SIX1, SEPSECS, AK4, OAZ1, POLR2M, DNTTIP2, INO80B, DENR, RABGGTA, TPR, PCGF1, MRPL22, FTL, LCN12,
DDX54, LIPT1, MTHFD1, TMEM53, CA14, EMC1, EIF3J, RPS3A, NTSR1, INTS3, HOXA9, ISL2, NCAPH2, GTF3A, RNF41, CTSK, FUT8, PTPN11, SEZ6L, UNC45A, YJU2, MYBL2, PTP4A1, PSMD11, ATP5F1E,
DNAJC11, POMP, AGT, ZNF70, MIMS1, GEMIN4, MATCAP1, CIMAP2, PAM16, ASCL4, VPS26C, CRBN, TRPC6, SACK1H, HECTD1, SCAP, TRIM6-TRIM34, RBP3, HEMK2, OLA1, YPEL1, RPS27A

Screen: Cell-essential genes in CADO-ES1
The 33 cell line GeCKOv2 dataset from PMID:27260156 was re-analysed using the CERES method in PMID:29083409 and this CERES dataset was loaded into ORCS. To identify gene hits at an FDR < 0.05, ORCS estimated FDRs for the CERES GeCKOv2 dataset using customized gold-standard positive and negative sets of genes. The custom positive set included genes essential in at least 90% of cell lines in both the CERES Avana dataset (PMID:29083409) and the 10 cell lines included in Bertomeu et al. (PMID:29038160). The custom negative set included genes essential in zero cell lines from one of the two datasets and in <=10% of the other dataset. Genes scoring among the top 1,500 in >10% and at least two cell lines in either of the following three studies were further filtered from the negative set: PMID:27260156, PMID:27760321, PMID:28162770.
Cells: CADO-ES1 (Cancer Cell Line)
Setup: Timecourse, 21 Days
Phenotype: cell proliferation
